# KCTD7

Organism: Homo sapiens
Source: CM4AI KOLF21J CRISPRi Gene Perturbation Atlas, Harmonizome

Up-regulated genes (265):
ABCA8, ABCB4, ACTR3C, ACTR5, ADRA1D, ANGPTL7, APOL6, ARHGAP18, ARHGAP31, BHLHA9, BNIP3, C19orf67, C19orf81, C1QL2, C20orf202, C2CD4D, C2orf66, CARD18, CASTOR1, CATSPERZ, CBLIF, CCDC163, CCDC17, CCDC195, CCDC57,
CCDC9B, CCN6, CD1D, CD68, CDH8, CDK20, CDKN3, CEACAM16, CEP295NL, CERCAM, CFAP157, CFAP206, CFD, CGGBP1, CHRNA10, CIMAP2, CLDN34, CLEC4C, CLXN, COA7, COL20A1, COMMD3, CORO2A, COXFA4L2, CRX,
CXCL1, CXorf58, CYP17A1, CYP1A1, DCAF12L2, DEFB136, DGCR2, DLK1, DNASE1L2, DNMT3L, DRC1, DYNLT2B, EED, EFHD1, ELANE, ELF4, EPHA4, ERI2, EXTL1, F2RL2, F2RL3, FADS2, FANCD2OS, FBXL8, FGF17,
FHL5, FOCAD, FOXJ1, FPR3, FUT3, GABRA1, GCOM1, GET4, GFRA3, GJA3, GJB2, GOLGA8N, GPBAR1, GPR183, GPR82, GPRASP3, GRAPL, GSC, GSC2, GTF2H5, H1-6, HES2, HES3, HIGD1B, HLA-E,
HMX2, HS6ST1, HSPA6, HTR6, ID2, IFITM10, IFITM2, IGF2, IGFBP2, IL10RA, IL17D, IMPG2, INSRR, ITGAD, JPH3, KCNA6, KCNE4, KCNJ8, KIF18B, KLF18, KLK15, KRT17, KRT222, KRT86, LAPTM5,
LGALS7B, LRRC14B, LRRC70, LRRC8A, LTC4S, LURAP1L, MAST3, MAT2B, MFN2, MSX1, MTHFS, MXRA5, MYCL, NBPF8, NEU4, NEXN, NGB, NHS, NKG7, NKX2-5, NKX3-1, NLRC4, NLRP3, NOTCH4, NOX1,
NOXA1, NPHP1, NPIPB9, NPPB, NPPC, NPTN, NSUN4, NUDCD2, OCSTAMP, OLAH, OPRL1, OR13G1, OR1C1, OR51B5, OSR1, OSR2, OSTN, OTP, P2RY2, PARS2, PATE2, PAX7, PCDHA3, PCDHB7, PDCL2,
PDE3A, PDXDC1, PDYN, PGBD4, PHOX2A, PIWIL2, PLA2G6, PLEKHA4, POU2F3, PPBP, PPP1R3E, PRAM1, PRDM12, PRIM1, PRRT4, PRSS37, PSG9, PTK2, PTPN1, PTPN7, R3HDM4, RAB2B, RAET1G, RAP2C, RBP1,
RBPMS, RETREG3, RNF185, RPEL1, RSPO3, SAMD14, SDC3, SERINC4, SEZ6L, SHISA8, SIN3B, SIX3, SLC10A6, SLC25A34, SLC43A3, SLC46A2, SLC46A3, SLC51B, SLC5A7, SLC6A17, SMIM10L1, SMIM47, SNAP23, SPATA31A1, SPDYE9,
SPHK1, SPMIP3, SPRED2, STING1, STK24, SYT15, TAF7L, TAS2R41, TAS2R43, TBC1D28, TBCD, TCIRG1, TDRD6, TEAD3, TFAP2A, THBD, TLDC2, TMEM151A, TMEM184B, TMEM190, TMEM276-ZFTRAF1, TMEM38A, TMEM72, TNIP1, TRIM7,
TRIML1, TSPAN32, TUBA3D, TULP2, TUSC2, TYR, WDFY4, WFDC2, ZBTB47, ZNF132, ZNF222, ZNF692, ZNF726, ZNF99, ZNHIT2
